Set: Zomepirac-2.8 mg/kg in Saline-Rat-Liver-3d
Species: Rattus norvegicus
Database: Enrichr library DrugMatrix
Set type: genes differentially expressed in rat or human cells and tissues after a compound
Resource: https://ntp.niehs.nih.gov/drugmatrix/

Up-regulated or higher (277):
Rcl1, Nt5e, Dnaja2, Akr1c14, Adhfe1, Gch1, Son, Comt, Hspa8, Cyp2c11, Prkd3, Chdh, F10, Ddx21, Mgp, Tat, Rps11, Gne, Col4a1, Polg2, Btg2, Clta, Tns1, Ubr7, Desi2,
Rab5if, Pfkfb1, Bri3, Mgat4b, Tusc3, Sdf4, Nherf1, Ybx1, Vmp1, Thada, Pts, Cp, Anpep, Capn6, Mbl1, Tmbim6, Cops9, Mrps28, Dmgdh, Paics, Gsr, Amfr, Scarb1, Stat3, Atp5mc1,
Prdx1, Atp2b1, Dsp, RGD1563521, Cyp7a1, Nop10, Ivns1abp, Cfi, Slc25a30, Rpl32, Lamtor2, Rpl10, Slc22a1, Glul, Snx5, Pxmp4, Cyp2e1, Timm8a1, Qki, Ndufs2, Ftcd, Pdia3, Cyp8b1, Slc38a3, Fetub,
Apoe, Nit2, Aadat, Eif2s2, Tgoln2, Degs1, Nedd4l, Cd74, Srd5a2, Sdhd, Cldn3, Ca3, Cavin3, Ccl22, Plau, Sephs2, Dgat2, Sult1e1, Ssr3, Pttg1ip, Rps10, Tmem38b, C3, Wbp1l, Hand1,
Hmox1, Enpp2, C17h6orf62-ps1, Chpt1, Kdelr2, Slc2a2, Apoa1, Aldh6a1, Proc, Hsd17b10, Rpp14, Vdac2, Fabp7, Rps20, Lcat, Hmgb1, Rps5, Rdh16, Hdip1, Rpl18, Ahcy, Etfb, Serpina10, C2, Il6r,
Bach1, Fgb, Npm1, C4bpb, Stat2, Rps17, Smpd1, Cyp3a23-3a1, Mtss1, Ugp2, Fam162a, Pnpla2, Nupr1, Zc3h15-ps3, Eif4a1, Zeb1, Cdv3l1, Wbp2, Secisbp2l, Ctsl, Pigu, Hp, Cox5a, Septin2, Mfsd2a,
Vtn, Apoc1, Fmo5, Myh9, Yars1, Arl8b, Tmem150a, Cyp1a2, Minpp1, Hsd3b7, Cstb, Abcc2, Sult1b1, Orm1, Atp5f1c, Map2k5, Nifk, Tm4sf4, Rps7-ps20, Gnmt, Pon2, Sult2a2, Gdf15, Eif3h, Papolb,
Zfp354a, Dazap1, Gstm1, Cycs, Snrpel1, Zfp638, Lrpprc, Rpl29, Pxmp2, Slc37a4, Itih3, Immt, Sds, Slc2a9, Cyp4f6, Ang, Cxcl1, Serpina3n, Emc3, Ethe1, Rida, Stard10, Lypla1, Fkbp5, Sar1b,
Uqcrc2, Sorbs1, Rps3a, Lipc, Smpdl3a, Pianp, Itih4, Ldhal1, Il6st, Retreg1, Arg1, As3mt, Hsd17b2, Cxadr, Herpud1, Acta2, Pcbp1, Serping1, Nipsnap3a, Fmo3, Cltc, Akap4, Rps8, Fh, Nudt4,
Xirp1, Tnfsf12, Agt, Pfdn2, Psmb4, Cisd1, Abhd2, Ltap1, A2m, Smim26, Ctsh, Dnajb9, Ube2b, Mat1a, Serpina3m, Rpsa, Nr1i2, Wfdc2, Hmgn1, C1s, Tmed9, Eef1g, Timm10, Aifm1, Eif5b-ps1,
Rps19, RGD1565889, F5, Ran, Nlrp6, Marchf6, Ndufs6, Itgb1, Eef1b2, Hypk, Rrbp1, Isca2, Rpl35a, Tomm20, Ece1, Rpl6, Fabp1, Mrps35, Ugt2b15, Ube2g2, Gspt1, Tmed2, Os9, Icam1, Cib2,
Ppcs, Cpt1a

Down-regulated or lower (323):
Dnpep, Rnf139, Ssna1, Naxd, Tacr1, Dab2ip, Hrg, G6pc1, Cela1, Cxcl12, Slc22a18, Tubb4b, Clpx, Hal, Prodh2, Nedd8, Pkig, Tmem223, Hmga2, Sccpdh, Tprg1l, Rpl10a, Urah, Cdc42, Atp5mf,
Akr1d1, Mtarc1, Ccz1, Adh1c, Sars1, Tmed7, Mal2, Phb2, LOC120101643, Taldo1, Ghdc, Ncl-ps1, Tmem176a, Abcb11, Atp5mc3, Baat, Gstt3, Gucy1b2, Ndufb5, Pmpca, Ugdh, Psmb7, Dpyd, Mag, Nos2,
Osgin1, Psmb10, Cyb5a, Gars1, Dhrs3, Pck1, Asic3, Sumo3, Ldha, Asb8, Psma1, Hacl1, Uqcrh, Hpn, Pacc1, Psmd13, Guk1, Pmvk, Cmc1, Slc22a7, Rnls, Mtarc2, Mst1, Pgrmc1, Aif1,
Cdo1, Tsku, Avpr1a, Slc19a2, Rpl39, Nr1h4, Churc1, Sdf2l1, Tbca, Ndufaf8, Pklr, Tyrobp, Sub1, Pigr, Acadvl, Fads2, C1h11orf58, Smad5, Pgap6, Katnbl1, Bsg, Ddx24, Psmb3, St3gal6, Alad,
Anapc11, Prelid1, Ppa1, Cox14, Ndufb8, Mrps5, Ibsp, Prph, Atp5mc2, Mrpl16, Lcn2, Dnajc15, Nptxr, Lrp1, Rps15, Rcbtb2, Acsl4, Cdh1, Abcb6, Abhd14b, Pemt, Pnp, Rpl12, C1qc, Vps51,
Ndufb7, Chmp5, Ncln, Pgk1, Cept1, Ephx2, Hao2, Cyp2c6, Lage3, Yipf1, Inhbe, Abcc6, Ppp1r3c, Fahd2a, Hspe1, Atp6ap2, Phlda3, Selenof, Lman1, Tsen34, Slc6a13, Hsd17b6, RGD1564906, Tsc22d1, Ces1c,
Sod1, Me1, Sert1, Acads, Uso1, Fkbp11, Maob, Tent2, Alb, Dram2, Tgm2, Zfyve21, Banf1, Selenbp1, Fah, Sc5d, Gjb1, Plaat3, Lhpp, Agpat2, Vkorc1, Adora3, Ufsp2, Cd14, Khk,
Scn4a, Ebp, Pecr, Acaa2, Bmal1, Stac3, Mvd, Serpind1, Hadh, Ei24, Thap3, Naxe, Fbxo9, Pon1, Kcna2, Sdhb, Mrps25, P4hb, Nsdhl, Serp1, Rnf128, Upb1, Akr1a1, Acly, Gbe1,
Acaa1b, Glod5, Ttc19, Sparc, Pabir1, Selenop, Hnrnpm, Ctsf, Cpn1, Timm13, Ivd, Cops4, Cope, Cisd3, Tmem97, Dmac1, Tuba1b, Adtrp, Nlgn2, Manba, Snw1, Rab38, Gckr, Fads1, Psme2,
Haao, Pnrc1, Gc, Dhrs1, Gck, Cth, Ubl4a, Nipsnap1, Jkamp, Acsl3, Gsta3, Ube2f, Lsr, Apoa5, Cpb2, Lias, Grhpr, Arhgap8, Copz1, Mvk, Ndufb11, Cpeb4, Cyp2a2, Psmg1, Arap1,
Sigmar1, HSD3B, Ndufa5, Cyp2c22, Mbd3, Asgr2, Tmem256, Eci3, Psme1, Arf5, Aldh3a2, Msmo1, Popdc2, Retsat, Atp5pb, Stbd1, C9, Spcs3, Alas2, Erp29, Nrep, Cyp3a18, Ddc, C4bpa, Selenow,
Arhgef19, Tmpo, Bkgd, G0s2, Glyatl2, Acox2, Gstp1, Calm3, Slc10a1, CES5, Adipor2, Pbld1, Dnase1l3, Psmc2, Shmt2, Echdc1, Nfe2l2, RGD1565157, Srd5a1, Kank1, C18h18orf32, Tst, Chst10, Acss2, Mrps12,
Bola1, Rrp7a, Sult2a1, Serpina3c, Psma5, Mrpl28, Ing4, Slc27a2, Lamtor1, Ccdc126, Pgrmc2, Acadl, Zfp36l1, Ctdsp1, Fasn, Macrod1, Psma4, Stmp1, Cox19, Insig2, Prlr, Kynu, Carhsp1
